# BRD-K69879051

Organism: Homo sapiens
Source: Harmonizome dataset LINCS L1000 CMAP Chemical Perturbation Consensus Signatures
Set type: small molecule perturbation
Association: gene-small molecule associations by differential expression of gene following small molecule perturbation
Measurement: gene expression by L1000 assay

Increased expression (325):
RNF208, GFRA4, PRKACA, ZNF835, KLK10, EEF1A1, FRS3, TUBB6, EMX1, TADA2A, P2RY2, ZER1, CFL1, SOX21, MYRF, LOXL3, OR1F2P, PKP3, IFNB1, CASR, CEP170B, RNF126, RAD23A, PPDPF, GPR132,
BCL11A, KCNE2, CLN6, ELOVL1, RASAL1, DUS1L, TJAP1, CPTP, KIR2DL1, KIFC3, EPN1, KRT83, TSPAN32, RAB25, DNAAF8, PCDHGA9, ZNF787, GRM2, TSPO2, GAL3ST1, HRAS, GRHL2, PNOC, DPAGT1, C1orf35,
CNTN2, CRYBG2, GAS8-AS1, COX5A, MBD3, MTDH, DLEC1, GJA3, NFX1, RPL38, NLRX1, FAM153A, DENND1C, TGM3, PLEKHG6, WNT6, DCTD, PILRA, TRAPPC9, FAM120A, KLK11, GFRA3, KLK6, CA6, STX11,
TP73, SERPINB2, ENOSF1, ATAD3A, RXRA, ARFRP1, MPZL2, DNASE1L2, TMEM134, PRDM8, WNT4, APOL5, KCNK7, YIPF2, CTBP2, LMTK2, SCARB1, SPMAP2, CLUH, RTL8A, ADISSP, CDT1, MGAT3, ALDH3A1, ZFP36L1,
CA9, OAZ2, IMPDH1, ANAPC1, PPIL6, ADGRB1, WT1-AS, SLC5A2, KLK8, AVPR1B, PPP1R26, CYP4F3, ASRGL1, LINC03124, SEMA4G, GIPC1, GABBR2, AVP, S100G, NETO2, PRSS50, API5, SLC5A7, GJB5, VENTX,
CCL23, HROB, NCR2, CADM3-AS1, PRPF19, PMAIP1, KCNJ6, PARP16, STEAP1B, NDOR1, GATA1, MOSPD3, DNAAF1, TOLLIP, RAPGEF3, BOP1, CC2D1A, OPN3, PPP1R17, SLC6A3, CRLF2, GLO1, ATG3, CLDN9, GPRIN2,
SCRIB, RRP9, CBX2, B4GALT2, PRRG2, RPS6KB2, DNAJC11, FAM215A, LILRB1, RNASET2, CSNK1E, CD1B, PCYT2, RECQL5, SLC35F6, PNPLA2, PUM3, AFG3L2, RNF8, OBSCN, SLC25A10, SLC7A4, PRY, ZNF629, SNCB,
CCDC9, MAST1, FANCE, SMC4, KRI1, AQP2, NPBWR2, GPR173, FOXN3-AS2, KCNQ4, CAMKV, BAIAP3, SRM, KRT76, KCNF1, DOK3, PCSK6, FRAS1, SNAPC2, HLA-DOB, GAS6, THEM6, PRPF31, DGKQ, CAPN3,
PIDD1, TUBGCP2, SLC17A6, AMHR2, NRGN, UNC93B1, TOMM40, LRRC8D, KRT81, TMPRSS6, ASIC4, PRRG4, CHRM5, P4HB, PTDSS1, CD1A, FAAP100, BMP15, OLA1, GIPR, MALL, KMT2D, TFDP1, NAP1L4, PTDSS2,
MGST2, GNB5, LRFN4, ATP8B3, KIR3DL1, SLC22A14, FARP1, SLC6A11, BARX1, GNB2, RPL30, EML3, ADGRA3, SLC25A22, KLK7, PRRG3, HMBS, ZNF185, ESRP1, WDR4, GTPBP3, GAB2, VGLL1, TTC22, PA2G4,
ARTN, BAZ1A, MYH7B, LRRN2, NR1H2, NOTCH4, RASSF7, TEX261, PIK3R2, RASL10A, OPLAH, ST3GAL4, DNASE1L3, ARIH1, UBE2E3, FLRT1, USP39, ARHGEF16, ALLC, PPP6R1, ACTN1, ADPGK, LRRC41, AP2M1, TOR3A,
DRD5, ZNF814, PTGES2, KLK13, CPN1, LHX3, XPO6, SH3BP1, GGTLC2, BRD7, S1PR5, PGPEP1, TTC4, SLC7A1, MPST, EDN2, PRAMEF11, KLHL11, SMPD2, FGF22, ATP11B, PTPA, HSF1, RAD54B, OXCT2,
TCTN2, KLC2, USP4, EVX1, SCNN1B, TRMU, SUPT20H, RALB, GYPC, CCL1, EML2, GFUS, PGBD5, LSR, MUS81, SCTR, SCAMP2, ASAP1, AAMP, CCDC33, CEACAM3, SYK, RAB11B, DHX34, GLS2

Decreased expression (245):
SERTAD3, HMGN5, ADAM12, LRCH1, CDR1, TMEM135, ZNF423, WDR19, TXNL4B, GABRA6, MN1, SMIM2, ZNF292, NR2C2, MAB21L1, HOXC10, ITGAV, NDUFAF5, NXT2, NCAPG, HMMR, TRAF1, TCEAL9, GLT8D1, PCDHA2,
RPS10, LRRN3, RGS16, CEP162, TTC33, MREG, ZNF197, NR1H3, DNAJC12, PLCB4, CTSK, CDO1, IFT22, TRDMT1, ALG13, GPR85, FAM13B, NAT1, DACT1, SETMAR, H2BC3, VIPAS39, DNAJC28, APAF1, ASXL1,
KIAA0586, RRAGB, LUM, TPCN1, IFT20, FGF12, PAIP1, SCGN, POLG2, MAGEA1, ZKSCAN8, KCNAB1, SULF1, BBS7, ARID4B, PIK3R1, ATP1A2, RRAGD, SYCP1, SSX1, TMEM267, PHF21A, NAP1L3, SLC4A1AP, TNFRSF9,
JMJD1C, ZNF345, ODAM, KLHL3, EDIL3, TTK, STAG3, ABCD2, PAGE1, CEP97, MSH3, MON1B, RAD51AP1, ARMCX3, ZNF222, PMCH, DUSP10, ZNF571, ZFYVE26, PITX2, MED17, HNRNPH2, G3BP2, DCAF16, RNF19B,
QSER1, ZBED8, EPM2A, TGFB3, IST1, NACA2, SLC25A16, BNIP3L, MMP13, EPHA7, GNPDA1, BPTF, PCF11, OR2B2, MINDY2, SEM1, KLHL20, H2BC15, HOMER1, ZNF254, DUSP2, ARMCX6, ITPR1, TOX3, PKD1,
FZD7, RWDD2A, NIN, DCAF1, TNFAIP3, TAS2R10, PMCHL1, MRFAP1L1, SLIT2, BCL9, SPACA1, RASA1, CCNB1, PRMT8, CBLB, YEATS4, NR2C1, NIT1, H2AZ1, CDKL3, ZCCHC10, GRIK2, SLC4A7, CRTAM, TIGAR,
RAB28, MARK1, ENDOD1, ANGEL2, NEK9, TAC1, MAF, ICAM1, SEC31B, SIM1, CAMKMT, RUNX2, WDCP, MMP9, PHOX2A, PDCD4, CLU, KCNA5, YPEL5, HAND1, CEP55, PEX12, ZMYM5, MLLT3, DZIP3,
DGKB, KLHL26, CETN3, PIK3IP1, NDUFAF7, CPD, SEMG2, COX7C, MEOX1, LRCH3, CXCL10, TEX14, PIKFYVE, CCL20, SIRT1, OGT, MAGEA12, TRIB3, RPAP3, METTL18, TRIM24, ATG16L1, HTR2C, TEFM, DNAJB14,
DNMT3B, ZNF484, ELN, KBTBD4, SMAD7, TAAR3P, RELN, DENND4A, IFNA2, SQSTM1, ITSN1, ECH1, ARHGAP12, BACE2, SDHAF3, CGA, ZFP37, KLHL24, PAPPA2, SPATA7, ECM2, SCAPER, BDH2, CD3D, IGFBP7,
KDM4D, PLAG1, TBX3, ITGA1, GAD1, PDCL, PTEN, KLHDC2, BTBD7, FHOD1, ZBTB1, PIK3R3, CXCR4, BTG1, GNRH1, MATCAP2, RAI2, DMPK, PIAS2, CEP295
